# Glucocorticoids Paradoxically Steroid Ccrf-Cem GSE137893 1

Organism: Homo sapiens
Source: Enrichr library RNAseq Automatic GEO Signatures Human
Set type: genes differentially expressed between conditions of a GEO RNA-seq study

Up-regulated or higher (250):
BLCAP, VIPAS39, RASGRP2, TEC, RPS2P7, IFT22, ICOSLG, ZSCAN2, ZNF839, PXK, ZNF714, PAAF1, RIOK1, THYN1, IFT38, SLA2, RAB33A, MAT2B, TES, RORB, TBC1D24, RNF5, HARS2, CCPG1, MLKL,
STYXL1, ITPA, USP11, LYRM7, KLHDC9, LRP6, PRPF40B, N4BP2L1, MYO18A, SPICE1, DPCD, LRRC70, KCNN4, HACL1, CNPY2, GTF2H3, SMARCA1, TAOK3, PCK1, SRP68, NCKAP1, SUPT4H1, MSR1, INTS9, FAM156B,
GPRIN3, HSH2D, RPS6KL1, GNPTAB, SMUG1, ACTMAP, CCNG2, HPS6, ZUP1, DAPK1, SRBD1, IREB2, RGS12, TUT1, TUBA5P, HSCB, HARS1, GTF3C1, ADAT1, MTND1P23, LTA4H, MYG1, IP6K1, MACROD1, RPL29,
TNFRSF1B, IPO11, LRRC8D, PDCD4, FGFR1, CPNE1, LITAF, STAM, NDUFV3, FRAT2, XRN2, UBL7, FLAD1, FAU, GIMAP8, APOL1, PBXIP1, IFITM2, ATRAID, BICRAL, TRAPPC14, TLE4, NCBP3, B4GALT6, GET3,
ST18, COQ5, GIMAP6, RPRD1B, AKR1A1, PDGFA, PFKM, GTPBP2, ITGAE, PCED1A, EIF6, RPS6KA5, LRCH1, MYOM2, RP11-643G16.4, GTF2F1, SIK3, ZNRF3, ANXA7, UBXN1, MRPL10, DBNL, VAMP5, SLC22A16, ARL11,
SLC25A42, RNF146, CCDC71, PMPCB, SNX19, GALC, EAPP, ZKSCAN7, ABHD16A, COA3, MSL3B, PPP1R16B, FAAP100, TRAPPC6A, AAR2, ZNF706, RPP25L, ERLIN2, PRNP, AARS2, DCBLD1, PSMB4, KDM5B, IFT52, POLR1H,
SLC35B2, SLC30A4, CHMP2A, BAZ2A, SKIC2, WBP2, IFNGR2, HSF2, KLHDC2, RAB44, C18ORF21, RPL12, CD47, ARF4, EOLA2, POLR2G, ARPC4, TSKS, PREX1, FKBP7, CHM, TPRG1L, PCNX4, WDR26, MYL6B,
TXN2, TOMM34, KATNB1, CDPF1, VPS35L, IGHV3-38, LAT2, DDAH2, CTC-454I21.3, PTPRF, LYPLA2, MLH3, SEC23B, TAF12, IFITM3, IFT57, GRB10, C11orf21, GTF3C2, HEMK2, MRPL2, KIAA0586, CCM2, ASB13, SPAG16,
GIMAP1-GIMAP5, UROD, NBEAL1, GIMAP7, GRAMD1A, PSKH1, PIGO, NRXN2, EMID1, LSP1, ACTR1B, DNAAF2, GIMAP5, GGACT, TRPC4AP, ATF6B, RECQL5, CDK7, PTCHD3P1, TUBB6, DHX8, TTC23, ACSF3, RNF181, FOXRED1,
CRNKL1, RFXANK, LACTB2, IDE, RAP1GAP2, PGLS, PTPN1, GIMAP1, RPS4XP22, PHLPP1, ADA2, FLT1, TAF4B, LCMT1, ARV1, PHB2, MRPL40, POP5, APEH, TIE1, B4GALT5, RPL19, CUEDC2, KDM4D, ARAP2

Down-regulated or lower (250):
EXPH5, FAM221A, RASL11B, RP5-1187M17.10, MEX3D, RP11-673E1.3, STAT5B, TTC21A, AKAP6, GRAMD1C, SEC31B, PHC3, SLC36A1, FRRS1, TMEM44, COL7A1, CGAS, SLC15A3, PLP2, CCDC74A, KIFC2, AOC3, CMYA5, CCDC74B, RAB23,
TSC22D2, TGIF1, SEPTIN8, KIF21A, RP11-797H7.1, SCPEP1, TESMIN, SALL2, BRPF3, CD302, LYST, TRAM1L1, AP1S3, TTYH2, SPRED3, GSTP1, ITGA2, ARL17A, SATB2, OVGP1, GABBR1, METRN, CYB5R1, RFPL3S, IL15,
DRP2, GUCY1A2, NBPF14, DCBLD2, ABCC2, PPM1L, BLVRA, TRIM36, GLIPR1L2, PCED1B, RFX2, EDARADD, CPAP, ANO10, KCNC4, ZNF808, OBSCN, ATP8B3, IFIH1, KCNJ11, ARL4D, BCL2L1, FBXO43, PCOLCE, SLC25A23,
ADCK2, ZNF561, ZNF704, ZNF441, SIX5, ABHD6, RP11-404O13.4, UAP1L1, TMEM140, SKIL, GPR161, MGST2, SIGMAR1, SMAD6, FTH1, ARSB, ILDR2, TTLL7, ATP2A1, TTLL3, SNX15, PCDH10, KCNB1, NAPEPLD, TMSB15A,
KIF1C, ST3GAL6, TCP10L, ZNF84, CEL, AJUBA, TSLP, MESD, DDR1, HPDL, STON1, USP43, FAM149A, KPNA4, FZD1, RCCD1, RTL6, TAOK1, PTGER4, APOL4, LAT, DNM3, ABAT, FIZ1, MINDY2,
TRIM3, DCAF4L1, ZNF702P, SLC9A5, STARD9, PRKG2, TEX9, SMC5, RASSF1, ZNF385D, PDLIM5, EPDR1, GBP1P1, LDAF1, HYDIN2, CPNE4, RBAK, CRYGS, HYDIN, ATL3, ANTXR1, ZNF641, ACACB, GPR19, DDR2,
ICAM4, CD4, CCDC62, BOD1L1, EPHX4, ATP10D, RASGEF1B, GPR155, ZDHHC23, CEP164, HEBP1, GABPB2, HLA-DOB, LIPC, CCDC112, EMP3, MACROH2A2, AMIGO2, ANKRD13C-DT, DERL3, CHST2, ZNF621, CLCN2, VWDE, HIVEP3,
SPSB4, TIGD4, SLC4A4, GAN, USP27X, ALDH7A1, ZNF525, RP11-872D17.8, FRMD4B, ZBTB14, INCA1, JAZF1, PRX, MYH15, DDX23, RAB11FIP1, OTUD1, LSAMP, CD1C, MINAR1, MFAP3L, ABCC4, SLCO4C1, RNF169, PSTK,
SLC14A1, ATXN7L1, CFAP53, HLTF, ADAMTSL5, DYRK2, SLC35C1, GSTM2, LIN7B, HSPA4L, FAM234B, NEMP1, NOTCH2NLA, LEPR, ZNF473, NHLRC2, CAST, RASGRP1, CPEB1, ST6GALNAC1, GPR137B, KCNT1, BBS7, SCN8A, GALNT10,
CKAP2L, ICOS, CD1E, ELOVL6, RCAN3, RPL23AP53, GLIPR1, WNK4, DCUN1D2, CAMSAP2, PIAS3, KCNJ5-AS1, KHDC1, CHKA, GPLD1, MAPK8IP1, TCP11L1, NBPF10, TSPAN2, CXXC4, PIGCP1, THSD1, KIRREL1, KLHL27, TSPAN17

Study: GSE137893
